# Heterogeneity forms eb molecular different, PMC4724642 (Table1)

Organism: Homo sapiens
Source: Enrichr library Table Mining of CRISPR Studies
Set type: hits from tables of published CRISPR screens

Genes (17):
- COL17A1 (collagen type XVII alpha 1 chain)
- COL7A1 (collagen type VII alpha 1 chain)
- DSP (desmoplakin)
- DST (dystonin)
- FERMT1 (FERM domain containing kindlin 1)
- ITGA3 (integrin subunit alpha 3)
- ITGA6 (integrin subunit alpha 6)
- ITGB4 (integrin subunit beta 4)
- JUP (junction plakoglobin)
- KRT14 (keratin 14)
- KRT5 (keratin 5)
- LAMA3 (laminin subunit alpha 3)
- LAMB3 (laminin subunit beta 3)
- LAMC2 (laminin subunit gamma 2)
- PKP1 (plakophilin 1)
- PLEC (plectin)
- TGM5 (transglutaminase 5)

Study: PMC4724642
